Screen: Cell-essential genes in MDA-MB-468
Species: Homo sapiens
Database: BioGRID ORCS
Description: Genes with a Scaled Bayesian Factor (BF) greater than 0 were identified as fitness genes (hits) for this cell line in this CRISPR screen. The modified BAGEL analysis computed gene-level BFs by the sgRNAs by averaging them instead of summing them. A 5% FDR threshold was used.
Cells: MDA-MB-468 (Mammary Gland Tumor Cell Line)
Setup: Timecourse, 14 Days
Phenotype: cell proliferation
Library: Human CRISPR Library v.1.1 (CRISPRn, knockout, Cas9)
Format: Pool, negative selection
Genes scored: 17995
Analysis: BAGEL
Hit criterion: Score.1 (Bayes Factor) > 0.0
Study: Behan FM (2019), PMID 30971826

Hits (1447):
XRCC6, VMP1, VCP, UBL5, TUBB, TUBA1B, TOP2A, THOC2, SRSF3, SNRPF, SNRPE, SNRPD3, SNRPA1, SMU1, SF3B5, SF3B3, SF3B6, SEC61A1, RPS29, RPS28, RPS15A, RPS15, RPS14, RPL5, RPL37A,
RPL34, RPL31, RPL21, RPL15, RPAP1, RPA1, RGPD6, RCC1, RAN, PUF60, PSMB3, PSMA7, PSMA6, PSMA3, PRPF38A, PRPF19, PRAMEF6, PPIAL4G, POLR2K, POLR2B, POLR2A, PLK1, PFDN1, PAFAH1B1, NUBP1,
NPIPA5, SNU13, NCBP2, CIAO3, MFAP1, MED6, KIF11, HSPA9, HMGCS1, H2BC15, GPX4, GINS1, FAM86B1, DARS1, CKAP5, BIRC5, BCL2L2-PABPN1, BANF1, AURKB, ATP2A2, ARL2, SNW1, LSM7, LRR1, H3C13,
POLR1F, RSL24D1, MED11, WEE1, UTP20, TANGO6, HNRNPK, DTL, PRELID1, PFDN6, NARS1, LSM5, SRP19, NUTF2, RPS21, MED4, PSMA2, RSL1D1, SMC5, POLR2F, RPA3, WDR33, EXOSC2, RPLP1, TUBGCP4,
USP39, RPL13, RRM1, KIF23, CDC27, GSPT1, PGAM4, LAS1L, PRPF31, SRP54, UBE2I, SNRNP200, PSMD6, ERH, RPL18A, GTPBP4, CCT3, PMPCB, TINF2, EIF4A3, ANAPC10, INTS6, SCFD1, RPL3, PSMD12,
TOP3A, INCENP, DTYMK, SARS1, ESPL1, CTDP1, POLR3B, NEDD8, RPS19, SNRPD1, INTS11, PSMD11, ACTR10, RPL8, RAC1, RPL17, RPS11, RPS20, UBTF, SRSF2, MCM3AP, RPL27A, POLR2G, RBMX, RPL23A,
RPL30, H2BC9, RPL26, TSG101, RPS23, POLR2E, UBE2G2, PHB1, KIF18A, GTF3C1, NUP50, RPL11, UBA52, XAB2, KIN, HINFP, INTS9, RPL36A, NUDT21, EEF1A1, KAT8, PPIL2, RPS12, GTF2H2C, SNRNP27,
MAK16, SMG1, TTC27, CAPZB, ERCC3, SART3, VPS25, RBM25, RPL36, AARS1, CRNKL1, EIF1AX, DDX54, RANGAP1, MTBP, SF1, NUF2, MCM7, CPSF3, CDC16, POLR2H, RUVBL2, SEC13, DYNLRB1, GINS2,
PABPN1, CSE1L, PCNA, NOL9, CDK1, POLR3A, DYNC1I2, RPL7, ANAPC1, HAUS4, SPDL1, RPL19, RPSA, COPS2, MED20, SMC2, NSA2, PFN1, SPC24, ACTB, RPS18, ACTR2, PSMB2, PRC1, NOP58,
COPS5, PHB2, LSM2, DDX56, PPWD1, RIOK2, CARS1, SMC4, CCT4, ORC6, RPS16, CDC20, RPL10A, CDIPT, SEH1L, SF3B2, ELAC2, SLC4A7, TUFM, RPLP2, EFTUD2, NIFK, SNAPC1, POLR2C, NAPA,
NCBP1, RPL23, TONSL, PSMD3, CDC5L, PAM16, PSMB6, GINS4, RPL38, NEDD1, SNRPD2, NUP88, RRN3, TOP1, LCE1E, NCAPG, MED31, SUPT5H, PSMC4, NUP133, NDUFC2, PRPF8, SMC3, RPS7, VPS28,
COPZ1, PPP1R8, RPL27, PSMC2, COPB2, PPIA, ENY2, PPIL4, TICRR, MDN1, DBR1, PFDN2, POLRMT, CDK9, ATP6V0C, NCAPD2, UBR4, SPC25, TUBA1C, SACM1L, CIAO2B, UBE2N, MAT2A, SPCS3, MCM2,
PSMD2, RMI1, GTF2E2, TPX2, TEX10, MED30, NIP7, TXNL4B, ARIH1, SLU7, EIF3F, EIF2S3, SUPT6H, PAK1IP1, DAP3, BRF2, POLD1, UFD1, ELOC, SNRPG, EIF6, NAMPT, ISCA1, HAUS1, MAGOH,
LSM4, WDR43, POLR1B, WBP11, UPF2, SSRP1, GPN2, RPS3, KPNB1, NDUFA5, PPP1R12A, MARS2, NSL1, PRPF4, NDUFA1, BUD31, IGBP1, TUBG1, TIMM23, RFC4, RFC5, GPN1, H2BC7, POLR1E, MAD2L1,
SUPT16H, CCNK, PRIM1, UXT, NCAPG2, RAMAC, ATP5F1A, KANSL2, DCP2, EXOSC6, RAD51, CSNK1A1, UPF1, U2AF2, SKIC8, SGO1, TERF1, BMS1, BUB3, AQR, NOP16, UBB, MED28, RCL1, SKP1,
PHAX, EIF4E, RPL7A, MED27, H2BC3, GRPEL1, CNOT3, NSF, PRELID3B, SS18L2, RBX1, USP5, HAUS3, RACK1, PFDN5, RPS5, TSR2, OPA1, PRKRA, SNRNP25, QARS1, MYC, CCT8, SKA1, COX4I1,
NAA15, CFAP298, DIMT1, PCID2, ZBTB35, SRSF7, LTO1, HNRNPC, EIF3J, H2BC4, RPL18, NELFCD, PSMC3, HSBP1, USPL1, PSMB7, SNF8, TUT1, RPL14, CDCA8, IARS1, EIF3A, NDUFB7, CDK7, CLP1,
RPS6, SMC1A, YARS1, DDX47, ABCE1, GOSR2, SSU72, MCM5, MRPS21, RBM22, GTF2B, SF3B4, RPP38, NDUFS2, POLR2L, CRCP, SDAD1, KRTAP4-11, U2AF1, ADSL, MRPS35, ISY1, PPIL1, GGTLC2, KPNA4,
RTF2, ISCU, CHEK1, RPS8, SNAPC4, XRN1, CENPM, SF3A2, RBBP6, ATP1A1, SDE2, EXOSC9, INTS4, XPO1, POLR1C, MRTO4, POLR3K, NRDE2, RPS24, DDX5, SDHC, YRDC, TXNL4A, RPF2, RPS4X,
PKMYT1, TUBGCP3, SMNDC1, NOL10, LUC7L3, RNF4, TMA16, CTAGE9, CALM2, RPL4, PLRG1, WDR25, MRPS10, LCE2A, EIF2B2, SNAPC5, GTF2E1, TRAPPC8, DKC1, CDT1, TIMM13, CTNNBL1, RPS9, ARCN1, NCAPH2,
CCT7, COPS8, SAE1, LCE1A, PMF1, OGDH, ETF1, RAB28, PPP1CB, TOPBP1, RAD51C, ATP5F1B, MTOR, ANAPC4, BRF1, LONP1, SCAP, COPS6, DEFB129, TNPO3, DHFR2, RHEB, EIF2B4, ESS2, PREB,
PCYT1A, PDRG1, FECH, RACGAP1, CHAF1A, DCTN6, EIF2S2, NDUFB9, DNAJA3, NUP160, NCAPD3, RFC2, COX7B, POLR2D, DUT, CLTC, GTF2H2, AK6, COPB1, BCAS2, TIMELESS, PSMB4, TRNT1, INTS12, MRPS18A,
PES1, CDC123, TBCA, DCTN2, RPA2, HIGD1A, RUVBL1, WDR82, ITGAV, UBAP1, RPL35A, BUD23, DDX6, ATP5PB, CDC6, KRTAP9-4, HCFC1, SDHB, ZMAT2, CDK11A, EIF2B3, SMARCA5, CDC7, NCAPH, DONSON,
QRSL1, OGT, LYRM4, GARS1, BIRC6, UBA1, NUP155, CINP, NDUFB3, SRSF11, CENPW, THOC3, EEF2, MRPS25, KIF14, RPL36AL, RPL32, ANKLE2, PGGT1B, DDB1, ZBTB11, TGIF1, SNAPC3, NDUFV1, CLNS1A,
UTP6, MRPL47, UBE2C, FNTA, VARS1, NSMCE2, SUPV3L1, PSMC6, PPP1R10, MRPL34, MRPL41, UBE2S, RRM2, ZNF593, PMPCA, TRIM37, ISY1-RAB43, ACTL6A, RFC3, TMED10, DYNC1H1, ATP5MG, EXOSC3, PSMD4, VOPP1,
RPS27A, RPL6, EIF3B, POP5, PHF5A, ANAPC2, EIF1, NUCLEOLIN, CDC73, RPL35, H2AC16, TARDBP, TIMM9, NRF1, DDX20, PSMB1, WDR70, VARS2, RPAIN, MRPL46, CENPK, DHX15, XRCC5, UQCRH, CTR9,
EPRS1, ACTR1A, COA5, NAA20, HELLS, ELOB, NDUFB8, ELP5, DCTN5, YJU2, EXOSC7, RPS25, LSG1, PDCD7, U2SURP, RUMY4, KCMF1, DHDDS, GPS1, EIF3I, SEM1, SLC25A3, H2BC11, TFIP11, CHMP6,
CCT6A, SMC6, RPL22, SRBD1, CCNC, KARS1, RBM17, LARS1, PSMG3, SBDS, GTF3C2, RPL28, PSMA1, NSMCE3, GTF2F2, UBA2, RAD21, ELL, ANAPC5, VIRMA, POLR1H, MMS22L, ALYREF, ATXN10, RRS1,
CPSF2, CACTIN, MED9, SRP9, PFDN4, ADSS2, DHX16, RHOQ, DDX18, WDHD1, POLR2I, UMPS, ADAR, EIF4A1, GNL3, CDC26, UQCRC2, NOP2, NVL, DHX8, MED21, NHLRC2, DCLRE1B, GTF3C4, TMEM242,
EIF3CL, RBBP5, PRMT1, XRN2, HSCB, CRLS1, TEFM, TAF1C, HEATR1, CSTF3, NOP56, RBBP8, SAP18, COPS4, GET1, MTREX, GPKOW, TARS1, ALG1, INTS2, ADH5, POLE, YARS2, PSMD13, GEN1,
RBM14, EEF1E1, UROD, ZC3H12A, MCM4, HNRNPL, NUDC, RNF20, MRPL48, ABCB7, BOP1, ATP5F1D, SEC61G, VPS4B, HAUS2, CTCF, RRP15, COX5A, PSMD14, COPA, PWP2, GTF2H1, ALDOA, PSMA5, PIGC,
MRPL55, EIF2S1, FBXO5, RPS2, ATP6V1G1, NUP62, RBM39, SUDS3, UTP23, PNISR, NLE1, RABGGTA, CAD, ERCC2, FCGR1BP, WDR75, HAUS5, BDP1, DHX38, DDX11, CENPN, WDR18, ECT2, CCT2, CCNB1,
CCDC51, SPOUT1, ACAT1, WDR12, TBL3, YEATS4, H2BC13, ZNF207, POP1, ZNF335, LTV1, TRAPPC2, YBX1, MASTL, ALG11, EIF5, PNN, DLST, CWC22, THOC5, SPRTN, PTPN23, HARS1, H2AC15, RPLP0,
PDCD11, MFN2, CHERP, MEPCE, NUP93, H2AC12, VPS37A, POLR3E, UTP18, NUS1, METTL16, MRPL17, WFDC9, SBNO1, MRPL16, TUBGCP2, DDX23, LIAS, KRTAP5-10, MRPS5, TOR1AIP2, MRPL38, TFAM, GATB, RIC1,
TSLIG2, TRIAP1, NELFB, EAPP, AHCTF1, YPEL5, RPL13A, SLC25A5, MRM2, RAE1, DDX51, H2AX, ELP3, DDX24, ZNG1A, NPLOC4, SRSF1, SMARCB1, LIMS4, HMGCR, PMF1-BGLAP, ZNF85, BANP, URI1, SF3A1,
TBCD, TAF6, NAALAD2, CDC45, UTP15, COPG1, NOC4L, LCE2B, AAMP, POTEJ, BUB1, RNF11, EIF2B5, SUCLA2, PAXBP1, FSAF1, PNPT1, RPS13, RPL24, CKS2, SYMPK, PPP1R15B, DNAJA1, NDUFA11, MCRS1,
PPP1R7, NDUFA9, SRP72, SPAG5, ORC1, EGR2, BCLAF1, MCM6, TRMT112, BLM, STK3, COX10, UBE2D2, SKA3, SNRPB2, ZC3H8, PRMT5, COQ4, GTF2F1, UQCRC1, TBC1D3F, PRPF40A, RBM48, FAR2, H2AC14,
HMGN5, GTF3C3, CHCHD4, MCM3, SNRPB, CDC42, H2BC8, SF3A3, WARS1, NDUFB2, NAA10, MED17, STMN1, SF3B1, NDUFAB1, AARS2, NDUFS7, MIS18BP1, ATP6V1E1, IMP3, TFAP2A, EXOSC8, C8orf44, USP8, SMAD2,
AKIRIN2, INTS7, PPP2R2A, MRPL53, EIF3E, H2BC12, ZBTB17, CPSF6, GNL3L, EWSR1, SMARCE1, CTU1, LYRM7, PDCL, AGAP6, ATF4, POLA2, OLA1, TPT1, RBBP4, UBE2L3, DR1, HAUS6, DDX27, GLRX5,
FCF1, TAF7, FXN, RRP9, DSN1, MED29, TMEM183A, NOL6, RINT1, IMP4, MRPL57, CCNA2, RCN1, LARS2, FKBP1A, MRPL43, PSMA4, RRP7A, NOPCHAP1, UQCR10, GSTM1, HYPK, TTC19, DHX9, PAF1,
SRPRA, TRRAP, PTPN11, 729574, DDX10, AKTIP, SLC25A38, MRPS24, MYBBP1A, PAPOLA, AMD1, NDUFS5, NAT10, BYSL, STRAP, MRPS34, WDR3, GABPA, CRIPTO, ATP5ME, WDR77, IPPK, GAPDH, GFM1, ABCF1,
AFG2B, COX6C, ARHGAP29, VCY, INTS3, BUB1B, GEMIN4, RRP1, ITGB5, PSMD1, TAF2, FNBP4, TXNRD1, MTG2, PIGH, HAUS7, KGD4, KCTD10, RABGGTB, ERVW-1, CENPT, CTDSPL2, CYP2C8, NUP205, BRD4,
KRTAP5-11, DLD, DNM2, AURKA, UTP25, SUPT4H1, PRPF38B, SNRNP70, POTEM, TFDP1, RBM7, NDUFA8, CCT5, ICE1, CIAO1, MRPL23, TRAPPC11, PCBP1, NAA38, BRIX1, FOXP2, RPL7L1, NPM1, LSM6, GBF1,
UQCRFS1, MRPL15, RTN4IP1, PGAM1, C12orf75, DDX41, MRPL50, NEK2, MARS1, CIT, UBE2V1, IFITM3, PPAN, ZNF98, ORC5, MRPL27, EXOSC1, CDK2, CHMP7, PKM, BTF3L4, FMC1-LUC7L2, ZNF302, DUXA, PDSS1,
BCS1L, LIMS3, GNAQ, CHAF1B, CDAN1, KRR1, ARID4B, NOP10, NSMCE1, POLR1G, RAD1, ISG20L2, TIMM8A, NAA30, GEMIN5, GRB2, SRFBP1, RNPS1, NDUFA3, CMPK1, GTF2A2, LIN52, DNAJC17, ELP6, PSMC1,
LCE1F, RNF8, TUBGCP6, DCTN3, POLD2, TXN, ZC3H13, RBM8A, RPE, TGS1, EIF3M, FUBP1, MRPL28, NUP43, ARPC4, RPS10, TCOF1, RPAP2, SRSF10, IMMP1L, CCNH, KDM2A, SVBP, CMC1, ALG1L1P,
IL9R, ATR, SENP6, IDE, FARSA, ANLN, PTPN2, BOLA3, ATP5PD, INTS8, ANAPC15, NDUFC1, PPP1R11, MPHOSPH10, MAD2L2, ALG2, ACTG1, ALG8, MZT1, NDC1, NDUFAF8, USP12, CIAO2A, SRRT, RTF1,
GTF2H3, WAPL, COPE, COX6B1, NELFA, TRAPPC3, TRAPPC5, METTL14, ARPP19, SNAPC2, BCCIP, TSEN2, PTTG1, DPH3, AFG2A, PSMD7, TFB2M, DDOST, FARSB, HNRNPH1, NDUFS3, MRPS16, THOC7, DDX28, EIF3D,
MRPL24, TXNDC12, FAM32A, FAM25A, H3C14, DMAP1, NUBP2, GTF2H4, THAP5, NDUFS1, WDR5, TXNDC9, AIRIM, RBM18, ZNF830, SLC39A7, GEMIN7, PRAMEF7, DDX52, STX18, SON, MPHOSPH6, HSPA8, MBTPS1, RAD17,
SARS2, DNTTIP2, CXXC1, USP10, DDX46, ZFP14, MRPL32, CCDC66, NDUFV2, LYRM2, PISD, MRPL11, ESF1, MT1E, HJURP, COQ5, GOT2, DCTN4, YAE1, PDPK1, LCE2D, TCEAL7, METTL18, ZNG1C, BET1,
LYPLA1, PPA2, MAD2L1BP, DNAJC9, CENATAC, TAF12, CCAR1, YWHAZ, MIX23, ALG10B, TIPIN, AK2, RPL26L1, FCGR1A, NDUFB4, GPN3, TRAIP, SNRNP40, MMADHC, STXBP5L, MRPL37, LCE2C, KRTAP19-6, PRPF6, POLR3C,
FKBP9, LSM3, CARD17P, GTF3C5, TPI1, GIN1, ESCO2, RBM19, GMPPB, SOD1, RAB1B, GOLGA6A, ELP4, CCDC174, SPRR2G, TSR1, SNAP91, ATXN7L3B, AHCYL1, SMG5, COPS3, SLC9B1, YTHDC1, ZNF559, ARMC7,
HENMT1, MIS12, ASPM, GEMIN2, CNOT2, MTPAP, EIF3C, PRPF18, KANSL1, PSMG4, TTC1, MRPS11, NDUFB1, CD2AP, CAB39, FAM91A1, NAA50, MRPS22, MRPL36, NDC80, CD86, RPTOR, C1orf87, NAE1, MRPL58,
PTGES3L-AARSD1, FAM177B, NSMCE4A, MED18, MFN1, CSNK2B, NDUFB10, OIP5, NFATC2IP, CTAG1B, MED22, IDH1, WAC, TSLIG1, NUP214, OPALIN, GET3, HDAC3, SAP30BP, ATP2B1, GNGT1, CPSF1, VPS50, H2AC18, DDA1,
CDC23, BPTF, DHX36, HMGB1, DEFA4, EIF4G1, MRPS14, HNRNPM, CAND1, DSTN, LETM1, RMP64, ARHGEF9, MRPL42, PPA1, TUBGCP5, ATRIP, CCDC12, WDR36, RMP24, CCDC38, MRPL39, SSR3, NFU1, KNL1,
POP4, RB1CC1, GEMIN6, UBE2NL, ZNF407, RLIM, KIF1B, ARID2, DEXI, KRTAP4-7, TUBG2, CLDN24, DMAC2, DPY30, NOC2L, E2F3, LSM11, MRPS28, COX17, TMEM41B, MRPL10, HMMR, PSMC5, ARID4A, PGD,
FAM3B, ZNF273, AP1S2, EXOC3, NDUFAF3, RNF40, NOSIP, MRPL13, RHOT1, SKA2, CRKL, RPF1, VEZT, KRTAP5-6, GNL2, SUGP1, SMAGP, KAT7, GMPS, MRPL45, DAP, TXNL1, TRIM49D1, IMPDH2, AATF,
KRTAP4-2, CITED4, CDCP2, NHP2, ZPR1, BAMBI, NDUFA6, ANAPC11, ISCA2, RBSN, NMT1, LUC7L2, PRAMEF5, POLD3, UTP4, NDUFS8, UTP11, CCDC90B, TPR, DNAJC8, CMC2, DSCR4
